Gene set: CPC008 A549 6H-BRD-K59470558-10.0
Species: Homo sapiens
Database: Enrichr library LINCS L1000 Chem Pert
Set type: genes differentially expressed after treatment with a drug or compound
Resource: https://clue.io/

Up-regulated or higher (80):
- IGFBP1 (insulin like growth factor binding protein 1)
- ABR (ABR activator of RhoGEF and GTPase)
- TRAPPC3 (trafficking protein particle complex subunit 3)
- ASS1 (argininosuccinate synthase 1)
- MELK (maternal embryonic leucine zipper kinase)
- DNAH3 (dynein axonemal heavy chain 3)
- ADGRL4 (adhesion G protein-coupled receptor L4)
- FAM182B (family with sequence similarity 182 member B)
- FZD9 (frizzled class receptor 9)
- COL4A3 (collagen type IV alpha 3 chain)
- C1orf35 (chromosome 1 open reading frame 35)
- EPOR (erythropoietin receptor)
- NOLC1 (nucleolar and coiled-body phosphoprotein 1)
- ANXA11 (annexin A11)
- ETV2 (ETS variant transcription factor 2)
- ULBP1 (UL16 binding protein 1)
- C6orf62 (chromosome 6 open reading frame 62)
- ARSD (arylsulfatase D)
- COPS8 (COP9 signalosome subunit 8)
- CLDN15 (claudin 15)
- DHRS12 (dehydrogenase/reductase 12)
- TEDC2 (tubulin epsilon and delta complex 2)
- COLGALT2 (collagen beta(1-O)galactosyltransferase 2)
- GTSE1 (G2 and S-phase expressed 1)
- ACKR4 (atypical chemokine receptor 4)
- COL1A1 (collagen type I alpha 1 chain)
- BMP10 (bone morphogenetic protein 10)
- SHTN1 (shootin 1)
- GULP1 (GULP PTB domain containing engulfment adaptor 1)
- HSPH1 (heat shock protein family H (Hsp110) member 1)
- ANK2 (ankyrin 2)
- GTF2H3 (general transcription factor IIH subunit 3)
- NRG1 (neuregulin 1)
- CCNA1 (cyclin A1)
- XK (X-linked Kx blood group antigen, Kell and VPS13A binding protein)
- DENR (density regulated re-initiation and release factor)
- DNMT3L (DNA methyltransferase 3 like)
- CACNA1D (calcium voltage-gated channel subunit alpha1 D)
- ARRB2 (arrestin beta 2)
- CCNA2 (cyclin A2)
- ELK1 (ETS transcription factor ELK1)
- CCKBR (cholecystokinin B receptor)
- ZNF586 (zinc finger protein 586)
- AP3S2 (adaptor related protein complex 3 subunit sigma 2)
- SOS2 (SOS Ras/Rho guanine nucleotide exchange factor 2)
- C11orf71 (chromosome 11 open reading frame 71)
- KCNQ1 (potassium voltage-gated channel subfamily Q member 1)
- COPS7B (COP9 signalosome subunit 7B)
- GNAI3 (G protein subunit alpha i3)
- CPN2 (carboxypeptidase N subunit 2)
- ERG (ETS transcription factor ERG)
- PARD3 (par-3 family cell polarity regulator)
- COQ8A (coenzyme Q8A)
- ASAP3 (ArfGAP with SH3 domain, ankyrin repeat and PH domain 3)
- AKR1C2 (aldo-keto reductase family 1 member C2)
- ISOC1 (isochorismatase domain containing 1)
- POGLUT2 (protein O-glucosyltransferase 2)
- CGREF1 (cell growth regulator with EF-hand domain 1)
- MLLT11 (MLLT11 transcription factor 7 cofactor)
- ACOX3 (acyl-CoA oxidase 3, pristanoyl)
- NPHP4 (nephrocystin 4)
- GNAI2 (G protein subunit alpha i2)
- CLEC4A (C-type lectin domain family 4 member A)
- ARG2 (arginase 2)
- HAUS5 (HAUS augmin like complex subunit 5)
- IGHM (immunoglobulin heavy constant mu)
- ADCYAP1 (adenylate cyclase activating polypeptide 1)
- DCHS2 (dachsous cadherin-related 2)
- KIF5C (kinesin family member 5C)
- HMOX2 (heme oxygenase 2)
- PTPN21 (protein tyrosine phosphatase non-receptor type 21)
- CAPN10 (calpain 10)
- ITGA4 (integrin subunit alpha 4)
- BIRC2 (baculoviral IAP repeat containing 2)
- CDC42SE1 (CDC42 small effector 1)
- NAP1L1 (nucleosome assembly protein 1 like 1)
- PRCP (prolylcarboxypeptidase)
- PIGF (phosphatidylinositol glycan anchor biosynthesis class F)
- NPRL3 (NPR3 like, GATOR1 complex subunit)
- ATP6V0A1 (ATPase H+ transporting V0 subunit a1)

Down-regulated or lower (85):
- AIMP2 (aminoacyl tRNA synthetase complex interacting multifunctional protein 2)
- ALOX12 (arachidonate 12-lipoxygenase, 12S type)
- AP1M2 (adaptor related protein complex 1 subunit mu 2)
- ARHGAP25 (Rho GTPase activating protein 25)
- ARIH2 (ariadne RBR E3 ubiquitin protein ligase 2)
- ASGR1 (asialoglycoprotein receptor 1)
- ATP6V1D (ATPase H+ transporting V1 subunit D)
- AURKA (aurora kinase A)
- B3GALT1 (beta-1,3-galactosyltransferase 1)
- BAHCC1 (BAH domain and coiled-coil containing 1)
- BIN1 (bridging integrator 1)
- BMP1 (bone morphogenetic protein 1)
- BMP6 (bone morphogenetic protein 6)
- BNC2 (basonuclin zinc finger protein 2)
- BTG3 (BTG anti-proliferation factor 3)
- CACNA1G (calcium voltage-gated channel subunit alpha1 G)
- CACNA1I (calcium voltage-gated channel subunit alpha1 I)
- CALML5 (calmodulin like 5)
- CAPZA2 (capping actin protein of muscle Z-line subunit alpha 2)
- CASP3 (caspase 3)
- CATSPERB (catsper channel auxiliary subunit beta)
- CBS (cystathionine beta-synthase)
- CCNF (cyclin F)
- CD74 (CD74 molecule)
- CDC14A (cell division cycle 14A)
- CDHR1 (cadherin related family member 1)
- CDKN1C (cyclin dependent kinase inhibitor 1C)
- CEND1 (cell cycle exit and neuronal differentiation 1)
- CHD3 (chromodomain helicase DNA binding protein 3)
- CHL1 (cell adhesion molecule L1 like)
- CHRNA6 (cholinergic receptor nicotinic alpha 6 subunit)
- DAXX (death domain associated protein)
- DDX28 (DEAD-box helicase 28)
- DMAC2L (distal membrane arm assembly component 2 like)
- DNAI2 (dynein axonemal intermediate chain 2)
- DPP4 (dipeptidyl peptidase 4)
- DPP6 (dipeptidyl peptidase like 6)
- DSP (desmoplakin)
- DUSP4 (dual specificity phosphatase 4)
- EIF1AX (eukaryotic translation initiation factor 1A X-linked)
- ELF5 (E74 like ETS transcription factor 5)
- ELK4 (ETS transcription factor ELK4)
- ELP5 (elongator acetyltransferase complex subunit 5)
- EP300 (EP300 lysine acetyltransferase)
- EP400 (E1A binding protein p400)
- EPO (erythropoietin)
- ERAP1 (endoplasmic reticulum aminopeptidase 1)
- ERGIC3 (ERGIC and golgi 3)
- ERLIN1 (ER lipid raft associated 1)
- FADS3 (fatty acid desaturase 3)
- FASLG (Fas ligand)
- FKBP4 (FKBP prolyl isomerase 4)
- GNA11 (G protein subunit alpha 11)
- GNPDA1 (glucosamine-6-phosphate deaminase 1)
- HHLA1 (HHLA1 neighbor of OC90)
- HLA-DMA (major histocompatibility complex, class II, DM alpha)
- IFNAR1 (interferon alpha and beta receptor subunit 1)
- INPP1 (inositol polyphosphate-1-phosphatase)
- ITCH (itchy E3 ubiquitin protein ligase)
- JMJD6 (jumonji domain containing 6, arginine demethylase and lysine hydroxylase)
- KCND3 (potassium voltage-gated channel subfamily D member 3)
- LINC01565 (long independently transcribed non-coding RNA 1565)
- LIPA (lipase A, lysosomal acid type)
- LOC100170939
- LPGAT1 (lysophosphatidylglycerol acyltransferase 1)
- LRP10 (LDL receptor related protein 10)
- METTL4 (methyltransferase 4, N6-adenosine)
- NIPSNAP1 (nipsnap homolog 1)
- NOC2L (NOC2 like nucleolar associated transcriptional repressor)
- NR2E3 (nuclear receptor subfamily 2 group E member 3)
- PGRMC1 (progesterone receptor membrane component 1)
- PVR (PVR cell adhesion molecule)
- RFX5 (regulatory factor X5)
- RPAP1 (RNA polymerase II associated protein 1)
- SH3BP5 (SH3 domain binding protein 5)
- SLF2 (SMC5/6 complex localization factor 2)
- SMIM2 (small integral membrane protein 2)
- SNHG20 (small nucleolar RNA host gene 20)
- SPEN (spen family transcriptional repressor)
- TMEM258 (transmembrane protein 258)
- TRAM2 (translocation associated membrane protein 2)
- UBE3C (ubiquitin protein ligase E3C)
- USP14 (ubiquitin specific peptidase 14)
- XBP1 (X-box binding protein 1)
- ZNF10 (zinc finger protein 10)
